Organism: Homo sapiens
Source: Harmonizome dataset CMAP Signatures of Differentially Expressed Genes for Small Molecules
Set type: small molecule perturbation
Association: gene-small molecule associations by differential expression of gene following small molecule perturbation
Measurement: gene expression by microarray

Increased expression (99):
- AADAC (arylacetamide deacetylase)
- ACTN2 (actinin alpha 2)
- ACVR1B (activin A receptor type 1B)
- ADAM28 (ADAM metallopeptidase domain 28)
- ADD2 (adducin 2)
- AKAP8L (A-kinase anchoring protein 8 like)
- ANGPT1 (angiopoietin 1)
- ANKRD12 (ankyrin repeat domain 12)
- APLP2 (amyloid beta precursor like protein 2)
- ASAP1-IT1 (ASAP1 intronic transcript 1)
- ASPH (aspartate beta-hydroxylase)
- ATP6V0A2 (ATPase H+ transporting V0 subunit a2)
- ATXN7L3B (ataxin 7 like 3B)
- BAZ2A (bromodomain adjacent to zinc finger domain 2A)
- BLTP2 (bridge-like lipid transfer protein family member 2)
- CACNB2 (calcium voltage-gated channel auxiliary subunit beta 2)
- CD52 (CD52 molecule)
- CLEC4E (C-type lectin domain family 4 member E)
- CLTCL1 (clathrin heavy chain like 1)
- CNGA1 (cyclic nucleotide gated channel subunit alpha 1)
- CNTNAP2 (contactin associated protein 2)
- CXXC4 (CXXC finger protein 4)
- DLX2 (distal-less homeobox 2)
- DNAJB12 (DnaJ heat shock protein family (Hsp40) member B12)
- DOC2B (double C2 domain beta)
- EEF1D (eukaryotic translation elongation factor 1 delta)
- ERN2 (endoplasmic reticulum to nucleus signaling 2)
- ESR1 (estrogen receptor 1)
- EZR (ezrin)
- FLRT2 (fibronectin leucine rich transmembrane protein 2)
- FOXN2 (forkhead box N2)
- FUT6 (fucosyltransferase 6)
- GGT1 (gamma-glutamyltransferase 1)
- GJA4 (gap junction protein alpha 4)
- GPM6B (glycoprotein M6B)
- GTF2A1 (general transcription factor IIA subunit 1)
- H1-3 (H1.3 linker histone, cluster member)
- H1-4 (H1.4 linker histone, cluster member)
- H3C6 (H3 clustered histone 6)
- H4C3 (H4 clustered histone 3)
- H4C6 (H4 clustered histone 6)
- HERC4 (HECT and RLD domain containing E3 ubiquitin protein ligase 4)
- HLA-DRB1 (major histocompatibility complex, class II, DR beta 1)
- HPX (hemopexin)
- IGFBP5 (insulin like growth factor binding protein 5)
- IL1RN (interleukin 1 receptor antagonist)
- INO80D (INO80 complex subunit D)
- KAT6A (lysine acetyltransferase 6A)
- KCNJ5 (potassium inwardly rectifying channel subfamily J member 5)
- KIRREL1 (kirre like nephrin family adhesion molecule 1)
- LMNB1 (lamin B1)
- LOC157562
- LOC202181
- LRCH4 (leucine rich repeats and calponin homology domain containing 4)
- MAPK8 (mitogen-activated protein kinase 8)
- MED1 (mediator complex subunit 1)
- MED18 (mediator complex subunit 18)
- MED25 (mediator complex subunit 25)
- MET (MET proto-oncogene, receptor tyrosine kinase)
- NFAT5 (nuclear factor of activated T cells 5)
- NFATC1 (nuclear factor of activated T cells 1)
- NOP14-AS1 (NOP14 antisense RNA 1)
- NOVA2 (NOVA alternative splicing regulator 2)
- NPTX1 (neuronal pentraxin 1)
- NUMA1 (nuclear mitotic apparatus protein 1)
- OLFML2B (olfactomedin like 2B)
- ONECUT2 (one cut homeobox 2)
- PBX1 (PBX homeobox 1)
- PHF3 (PHD finger protein 3)
- PLEKHG3 (pleckstrin homology and RhoGEF domain containing G3)
- PMS2P3 (PMS1 homolog 2, mismatch repair system component pseudogene 3)
- PPP2R2B (protein phosphatase 2 regulatory subunit Bbeta)
- PRKAB2 (protein kinase AMP-activated non-catalytic subunit beta 2)
- RAB36 (RAB36, member RAS oncogene family)
- RAB3GAP2 (RAB3 GTPase activating non-catalytic protein subunit 2)
- REST (RE1 silencing transcription factor)
- RET (ret proto-oncogene)
- RNF122 (ring finger protein 122)
- RNF43 (ring finger protein 43)
- RPL13P5 (ribosomal protein L13 pseudogene 5)
- SAYSD1 (SAYSVFN motif domain containing 1)
- SEMA3D (semaphorin 3D)
- SERPINB13 (serpin family B member 13)
- SF1 (splicing factor 1)
- SLC17A2 (solute carrier family 17 member 2)
- SMC1A (structural maintenance of chromosomes 1A)
- SP110 (SP110 nuclear body protein)
- SRPK3 (SRSF protein kinase 3)
- STAT4 (signal transducer and activator of transcription 4)
- STUM (stum, mechanosensory transduction mediator homolog)
- TBXA2R (thromboxane A2 receptor)
- TCL6 (T cell leukemia/lymphoma 6)
- THRA (thyroid hormone receptor alpha)
- TM4SF4 (transmembrane 4 L six family member 4)
- TM6SF1 (transmembrane 6 superfamily member 1)
- UGCG (UDP-glucose ceramide glucosyltransferase)
- VAPB (VAMP associated protein B and C)
- WIZ (WIZ zinc finger)
- ZMYM2 (zinc finger MYM-type containing 2)

Decreased expression (98):
AAAS, ABL2, AFF4, AHDC1, ANKFY1, ARHGEF1, ARHGEF16, AXIN1, B3GNT2, BTF3P12, CAPN15, CBL, CBX4, CCDC106, CCDC88C, CCT6B, CD53, CES3, CGREF1, CISH, DBF4B, DEF6, EFNB1, EN1, ERCC2,
EXOC5, FZD10, GBX2, GDAP1, GIT1, GNA13, GTF2I, HOXC10, HOXC11, IFIT3, IFNA17, IFT70A, IGFBP2, IL22, KCNN1, KLC2, KMT5A, LINC00115, LRRC61, MAP3K3, MAPK3, MATN3, MBTPS2, MFGE8, MTNAP1,
MYO1D, NPIPB3, OGDH, OSBP2, PCOLCE, PDE8B, PGAP6, PILRB, PLEKHM2, PLEKHO2, PPP2R1A, PRSS53, PSAT1, PTPRS, R3HCC1L, RHOBTB2, RHPN1-AS1, RNF146, RUSC2, S1PR1, SAMD9, SERGEF, SETBP1, SETD1A, SGPP1,
SLC6A20, SLC9A1, SSBP3, STRA6, STRN4, SULT1B1, SYCP2, SYTL2, TFAP4, THRAP3, TMEM8B, TNFSF12, TRABD, TSC22D4, TWSG1, USP6, UTRN, VEGFB, WDR25, ZNF10, ZNF155, ZNF711, ZNF76

Gene list: PHA-00851261E-4333
